Lncrnas Involved Vascular Smooth GSE69637 2
Homo sapiens, Enrichr library RNAseq Automatic GEO Signatures Human

Study: GSE69637
Set type: genes differentially expressed between conditions of a GEO RNA-seq study

Up-regulated or higher (250):
ABHD2, ABI3BP, ACSL4, ADAMTS1, ADAP1, ADGRA3, ADGRL4, ADORA2A, ADPGK, AFF1, AKR1B1, ALDOA, AMPD3, ARSJ, ATP2C1, ATP5PD, B4GALT1, BDKRB1, BDKRB2, BEX1, BID, BLTP3B, BMPER, BNIP3, BRCA2,
BTG3, C1QTNF1, C3, CA12, CAB39, CCBE1, CCDC28B, CCL13, CCL2, CCL20, CCL26, CCL5, CCL7, CCL8, CD200, CD44, CD68, CD82, CDCP1, CFB, CFLAR, CISD2, CKAP4, CNPY2, COL13A1,
COTL1, COXFA4L3, CSF1, CSF2, CTSS, CXCL1, CXCL2, CXCL3, CXCL5, CXCL6, CXCL8, CYB561, DAXX, DDOST, DESI1, DHFR, DIO2, DNAH5, DPY19L1, DRAM1, EGFR, EGLN1, EHF, EIF4A1, EMC7,
ENO1, ERCC2, ERLEC1, ERO1A, ETS1, FAM117A, FCRLA, FGF2, FLVCR2, FTH1, FYN, GALNT2, GAPDH, GBE1, GFPT2, GGH, GLIS3, GLRX, GPRC5B, GRIA3, GSS, GSTO1, GYS1, HAS2, HAS3,
HECW2, HIVEP2, HJURP, HSP90B1, ICAM1, IFI30, IGSF8, IKBKE, IL1B, IL6, IL7R, IQCK, IRAK2, IRAK3, JADE2, KCNJ15, KIRREL3, LAMB3, LILRA6, LIPM, LMAN1, LPXN, LRIG1, LRMDA, LRP8,
LRRN3, MAP3K5, MAP3K8, MARCHF3, MILR1, MLKL, MMD, MOV10, MRPL17, MT2A, MTRR, MYO5A, NAMPT, NCSTN, NETO2, NFKB2, NFKBIA, NFKBIZ, NOMO1, NOMO2, NPAS2, NRP1, NRP2, NT5E, NUB1,
P4HA1, P4HB, PAICS, PDCD1LG2, PDCD5, PDIA3, PDIA4, PDIA6, PDLIM4, PGAM1, PGK1, PHLDA1, PKD1L1, PKM, PPA1, PPP4R2, PPP4R4, PRKD1, PRMT1, PSMA6, PSMB8, PSMC5, PSMD14, PSME2, PTGS2,
PTX3, RAB13, RARRES1, RELB, REV3L, RFLNA, RGS3, RIPK2, ROBO1, RP3-393P12.1, RSPO3, SAA1, SAT1, SEC11C, SEC23B, SEC61G, SERPINB2, SERPINB8, SERPINE1, SLC11A2, SLC16A3, SLC16A7, SLC22A4, SLC27A2, SLC2A6,
SLC39A14, SLC39A7, SLC39A8, SLC43A3, SLC50A1, SLC7A2, SLIRP, SMIM29, SMIM3, SNAPC1, SOD2, SPOCD1, SQSTM1, SRPX2, ST3GAL1, STARD3NL, STAT1, STC1, STEAP1, STYK1, SUFU, SULF1, TAP1, TAPBP, TBC1D9,
TIFA, TMEM120A, TMEM132A, TMEM158, TMEM164, TMEM165, TMEM171, TMEM51, TMX1, TNFAIP3, TNFAIP6, TNIP1, TNIP3, TOMM5, TPI1, TRAF3IP2, TXNDC15, UBE2T, UBR1, UXS1, VEGFC, WTAP, WWC1, ZC3H12A, ZC3H12C

Down-regulated or lower (250):
AARD, ABCA8, ABHD4, AC006978.6, AC013264.1, AC025335.1, ACKR4, ADAMTS7, AEBP1, AHNAK, AHNAK2, ANKH, ANKRD33B, ANKRD44, ANKRD50, ANO6, AQP3, ARHGAP23, ARHGEF10, ASPN, ATP10D, ATP9A, BCAM, BHLHE40, BMF,
BMPR2, CALCOCO1, CAV2, CAVIN2, CCDC51, CCDC80, CD36, CDIN1, CDKL1, CDKN1B, CEP112, CEP44, CEP68, CERS6, CFAP418, CMKLR1, COBLL1, COL14A1, COL21A1, COL8A2, CORO2B, CPLANE1, CSNK1A1P1, CTDSPL, CXXC5,
CYBRD1, CYTH3, DAB2IP, DDAH2, DDB2, DEPTOR, DIRAS2, DNM3, DOCK11, EHBP1, ELAPOR2, EPHA5, EPHB3, EVC, EVC2, FAABTP, FAM13C, FARP2, FAT3, FBLN1, FBLN5, FBXO17, FEM1B, FGF14, FHL1,
FNIP2, FOXO1, FRS2, FYCO1, FZD4, GAN, GEM, GJA1, GNB4, GOLGA8N, GPC1, GSDME, HES1, HIPK3, HSPB6, HSPD1P11, HTRA1, ID4, IFRD1, IGSF10, IL17RD, IL1RAPL1, INHBA, INMT, ITLN2,
JADE1, KANK2, KCNJ12, KCNK15, KCNS2, KLF13, KLHDC2, KLHL28, LBH, LDAF1, LIMS2, LRP1, LTBP4, MAGI1, MBP, MCU, MDGA1, MEIS2, MEST, MEX3B, MFAP4, MGP, MN1, MPLKIP, MTHFD1L,
MYLIP, MYOM1, NCOA3, NCOA7, NEBL, NFIA, NFYB, NIPAL2, NOD1, NOX4, NPAS3, NPR1, NPR3, NUAK1, NUDT4, NUMBL, OGN, OMG, OPN3, OR7E13P, OSR2, PAIP2B, PATJ, PCMTD2, PDE5A,
PDGFRB, PGRMC2, PHKG1, PHLDB1, PKDCC, PLCD3, PLEKHG3, PLS3, PLXDC2, PLXND1, PPL, PPM1M, PPP1R3B, PRELP, PRKCI, PRSS12, PRSS23, PTCHD4, PTPN21, PTPRU, PXDC1, RAD21, RAP2B, RARA, RASSF2,
RASSF9, RDH10, RESF1, RHOBTB1, RHOBTB3, RIC1, RIC3, RIMS4, RIN2, RNF103, RNF38, ROR1, RP11-705C15.2, RP11-745A24.1, RP4-597J3.1, RPL7P9, SCAF11, SCAI, SDC2, SEMA3B, SEPTIN3, SEPTIN7, SERF1AP1, SERPINA3, SESN3,
SGCD, SGMS2, SIPA1L2, SKIL, SLC23A3, SLC25A27, SLC29A1, SLC36A1, SLC40A1, SLC46A3, SLIT3, SMG1P1, SNX30, SPATA18, SPIRE1, SPTLC2, SSBP2, STK3, SUGCT, SULF2, SYBU, TCF7L2, TCP11L2, TDRD6, TEAD1,
THSD7B, TIMP2, TJP1, TLCD2, TMEM117, TMPO, TNXB, TP53INP1, TRIM2, TSPAN9, TTC28, TUFT1, UBE2E2, UHRF2, WTIP, ZBTB37, ZBTB8A, ZCCHC24, ZDHHC17, ZFAND5, ZFHX3, ZNF441, ZNF652, ZNF704, ZNF860
